Organism: Homo sapiens
Source: Enrichr library LINCS L1000 Chem Pert
Set type: genes differentially expressed after treatment with a drug or compound
Resource: https://clue.io/

Up-regulated or higher (83):
ABCF2, ACKR4, ADAR, ADCY2, ADCYAP1, ADH5, AMACR, APOE, ARHGEF10, ARID5B, ASCL3, ASRGL1, ATN1, BHLHE40, BNIP3L, C11orf71, CAV2, CBLL1, CCDC30, CCL25, CCR9, CD33, CDH3, CDHR1, CDKN2A,
CDY1, CEP76, CEP83, CFH, CHRNA2, COIL, COL10A1, CPD, CRY2, CWC25, CYP2R1, CYP2W1, DAPK1, DAZAP2, DCTD, DHX38, DNAJB4, DNMT3L, DRD2, DYNC2LI1, ERO1B, EXD3, FAH, FBXL12, FDFT1,
FERMT2, FFAR2, FGL1, FOXC2, FUBP1, GUCY1B2, GYS1, HSD17B11, IGFBP1, INF2, ITGA4, JPT2, KRT31, MAGOHB, MVB12B, NPM1, PACSIN3, PGM1, PPP6R1, PRCP, PROS1, RAC2, REEP4, RRP8, SIGLEC8,
SLC25A13, SMNDC1, SNCA, SORBS3, STK10, TCERG1, TRIM13, UBQLN2

Down-regulated or lower (57):
DEGS1, ZSCAN18, FXYD3, GUCY1A2, FLJ11292, CTAG2, COL5A1, DDX27, C8orf44, FEZ2, IFNA2, TFDP1, FGF18, CLEC7A, AMH, EIF5A, CDKL5, KRTAP9-9, CGREF1, COX7C, ACTA1, FOLH1, CALML4, ATP8B4, ZSCAN2,
CNOT4, PFDN6, DNAJC9, CLDN5, ALOX12B, STAT5B, ALOX12, SACK1E, TIMM17B, HADH, DKC1, CCT5, ERN1, KSR1, ANXA3, ANKRA2, SLC35F2, ARL1, CADM4, EED, RETREG2, ZDHHC6, DYNLL1, AAGAB, HCG4B,
PTPRC, DNAJC1, APOL5, NOP14-AS1, CDC16, GPX7, CGRRF1

Gene set: CPC015 MCF7 24H-bithionate sodium-10.0
